Gene set: isoxicam-7268
Species: Homo sapiens
Database: Harmonizome dataset CMAP Signatures of Differentially Expressed Genes for Small Molecules
Set type: small molecule perturbation
Association: gene-small molecule associations by differential expression of gene following small molecule perturbation
Measurement: gene expression by microarray

Increased expression (98):
PIK3R1 ADK CSPP1 CITED2 SCAMP1 F11R BTN3A1 TUBGCP2 GLG1 OAS1 RHPN1-AS1 CEP112 HAUS6 CAND2 FRS3 GOLGA8A STBD1 PPP1R12B GOLGA1 HIF1AN VPS13D CLUHP3 TMED7 MAN1B1 ANKMY1
COL6A1 BAX FXR2 KIAA0319L RNF19B PTPN21 SH3BP2 BICRA RNGTT LOC644450 HNRNPA1 DNAJC13 ABHD17B PDGFRA COX15 BTBD8 TPK1 BCL11A OPA3 CCNT2 AKR1B1 MAPK7 ZNF358 CCNF DESI2
XRCC3 PLSCR4 USP34 ASIC1 INTS6 CTNND2 NF2 PTK7 PCF11 IRF2BP1 TAFAZZIN PAFAH1B1 VPS54 ZBTB10 THOC5 ZHX3 POMT2 ARRB2 B3GALNT1 BTD ERMAP SERPINB3 KCNS1 JUNB TUBD1
PER3 CYP2R1 ARMC9 RARA JPT2 PTPRN2 INPP4A RPAIN HERC4 CWF19L1 TDRKH IL1RAP ACYP1 FZD7 GPER1 PACSIN3 FLJ11292 MYO9B ZNF280D KIDINS220 SYDE1 ZNF609 TRIM25

Decreased expression (97):
ABHD8, ACADSB, AFAP1, ALDH3A1, ALG12, ASB7, AXIN1, BBOF1, C1orf115, C8ORF60, CCNO, CCNT1, CDC45, CDH3, CHCHD7, CHKB, CHST11, CLSPN, CNGB3, CTSF, DCLRE1A, DGCR11, DSPP, DTWD1, E4F1,
EDC3, EHD3, EN1, ENTPD5, ERMP1, ERN2, FAM114A2, FAM53B, FAM86C1P, FBXL2, FBXO46, GALNS, GDAP1, GPATCH3, GTF2H2B, GTF3C5, HDAC5, HLX, HOXA4, HOXC8, IFT81, IGFLR1, INF2, JCAD, KIRREL1,
KISS1, KLK5, KYAT1, LSR, MACROD1, MBL1P, ME3, MED15, MED22, MICALL2, MMP1, MPP3, MTMR12, MTRF1, MXRA8, NAG18, NEIL3, P2RX5, PARD6A, PDE8B, PGCKA1, PLD3, RAB20, REPS2, RNF25,
SLC17A5, SLC25A40, ST6GALNAC2, SULT1A2, TAB1, TBC1D17, TEDC2, TMCC2, TMEM121, TMEM183A, TNFSF13, TNS2, TOP6BL, TRABD, TRIM21, TUBA3D, USP27X, ZNF16, ZNF222, ZNF415, ZNF574, ZNF813
